Organism: Homo sapiens
Source: Enrichr library LINCS L1000 Chem Pert
Set type: genes differentially expressed after treatment with a drug or compound
Resource: https://clue.io/

Up-regulated or higher (62):
- HNRNPA3 (heterogeneous nuclear ribonucleoprotein A3)
- COPZ2 (coat protein complex I subunit zeta 2)
- HOMER2 (homer scaffold protein 2)
- ETV2 (ETS variant transcription factor 2)
- AMACR (alpha-methylacyl-CoA racemase)
- DNAI2 (dynein axonemal intermediate chain 2)
- SPDEF (SAM pointed domain containing ETS transcription factor)
- ESYT1 (extended synaptotagmin 1)
- ARAP2 (ArfGAP with RhoGAP domain, ankyrin repeat and PH domain 2)
- DSG2 (desmoglein 2)
- DMRT1 (doublesex and mab-3 related transcription factor 1)
- CDV3 (CDV3 homolog)
- CARMIL1 (capping protein regulator and myosin 1 linker 1)
- C1QA (complement C1q A chain)
- CHIC2 (cysteine rich hydrophobic domain 2)
- ATP2B1 (ATPase plasma membrane Ca2+ transporting 1)
- TAF1A (TATA-box binding protein associated factor, RNA polymerase I subunit A)
- UCP3 (uncoupling protein 3)
- HLF (HLF transcription factor, PAR bZIP family member)
- MAPKBP1 (mitogen-activated protein kinase binding protein 1)
- ATRAID (all-trans retinoic acid induced differentiation factor)
- ETAA1 (ETAA1 activator of ATR kinase)
- CEP72 (centrosomal protein 72)
- CHD3 (chromodomain helicase DNA binding protein 3)
- DUSP22 (dual specificity phosphatase 22)
- AK2 (adenylate kinase 2)
- AGK (acylglycerol kinase)
- PDE4DIP (phosphodiesterase 4D interacting protein)
- FRMPD1 (FERM and PDZ domain containing 1)
- TRIM13 (tripartite motif containing 13)
- C1QB (complement C1q B chain)
- SQSTM1 (sequestosome 1)
- COL19A1 (collagen type XIX alpha 1 chain)
- PSRC1 (proline and serine rich coiled-coil 1)
- KRIT1 (KRIT1 ankyrin repeat containing)
- MACIR (macrophage immunometabolism regulator)
- ELK4 (ETS transcription factor ELK4)
- GLP2R (glucagon like peptide 2 receptor)
- MEST (mesoderm specific transcript)
- PNP (purine nucleoside phosphorylase)
- EI24 (EI24 autophagy associated transmembrane protein)
- CLN5 (CLN5 lysosomal BMP synthase)
- NVL (nuclear VCP like)
- ANKRA2 (ankyrin repeat family A member 2)
- BHLHE40 (basic helix-loop-helix family member e40)
- ABI2 (abl interactor 2)
- GAR1 (GAR1 ribonucleoprotein)
- ARHGEF3 (Rho guanine nucleotide exchange factor 3)
- FUBP1 (far upstream element binding protein 1)
- CACNG5 (calcium voltage-gated channel auxiliary subunit gamma 5)
- BCL7C (BAF chromatin remodeling complex subunit BCL7C)
- CACNG4 (calcium voltage-gated channel auxiliary subunit gamma 4)
- JUN (Jun proto-oncogene, AP-1 transcription factor subunit)
- RAD50 (RAD50 double strand break repair protein)
- DSP (desmoplakin)
- ADH5 (alcohol dehydrogenase 5 (class III), chi polypeptide)
- USP14 (ubiquitin specific peptidase 14)
- CEBPZ (CCAAT enhancer binding protein zeta)
- DBP (D-box binding PAR bZIP transcription factor)
- LINC03124 (long independently transcribed non-coding RNA 3124)
- PROS1 (protein S)
- BTN3A2 (butyrophilin subfamily 3 member A2)

Down-regulated or lower (55):
ADGRE3 AGGF1 AKIRIN2-AS1 AKR1A1 ALOX12 ALOX12B ANKLE2 ARHGAP25 ARL1 ASNS ASTN1 ATP6V1D BAD BCL6 BSPRY CHST3 CLDN11 CMPK1 CNOT4 COX5B CPNE3 CYP4A11 DCAKD DHODH DKK3
DLGAP1 EBLN2 EED EIF4EBP1 FOLH1 FXYD3 GALE GDF2 GPX7 GRAMD1C GUCY1A2 H2AC4 H2AC6 IDH3A IFNA2 IKBKE IL1R1 LAGE3 MAP2K7 MYL9 NOSIP NREP P2RY14 PTPRC QTMAN
RBCK1 RFX5 STAT5B TGFBR2 TRAM2

Gene set: CPD003 MCF7 24H-fluvastatin sodium salt-10.0
